BRD-K86373784
Homo sapiens, Harmonizome dataset LINCS L1000 CMAP Chemical Perturbation Consensus Signatures

Set type: small molecule perturbation
Association: gene-small molecule associations by differential expression of gene following small molecule perturbation
Measurement: gene expression by L1000 assay

Increased expression (265):
RCAN3, CLCN5, SLC46A3, REG1B, CILK1, HHLA2, TXK, SLC26A3, LRRC19, REG1A, GPRASP3, SLC28A2, CDADC1, XPNPEP3, NANS, WDTC1, GLA, TBC1D15, CBLL1, REG3A, IL11RA, SLC4A8, SLC31A1, EOLA2, CA4,
ZNF484, CHP2, OPN1SW, UGT2A3, FAM90A1, OCRL, HOXD13, GIPC2, HFE, SI, CCDC121, GAK, CLCA1, THAP9, ORC6, USP36, TTBK2, NOL3, PRKRIP1, BNIP3L, UPK1A, PNLIPRP2, ZG16, EOLA1, FAM186A,
CNGA3, PCSK5, ZZEF1, CSRNP2, NR5A2, MYH15, NDUFAF7, IFT20, BMP2K, OCEL1, NAIP, AGRP, SPATA6, YWHAH-AS1, PDGFD, TAS2R9, NOSIP, SARAF, UCN, PKDREJ, SPINK4, VSIG10, HLA-G, TSPYL2, CD3E,
IDS, RUNDC3B, ACE2, SIGLEC1, CACNA1B, NAT8B, ZNF394, CPA2, RNF186, WDR25, GNLY, TBC1D30, SCAMP5, MGAT4C, OGN, ERO1B, AIRIM, CHCHD7, DHRS2, NAP1L2, BRAP, SLC5A1, RDH5, ARMH3, PARM1,
PPEF1, CHRNB4, SIRT1, AP4E1, TRPC6, SPAG11B, PPY2P, L1TD1, PBLD, FOXJ3, PTPRH, OLAH, TSPAN7, CRAT, SAP30L, FLCN, TRAIP, GABARAPL2, CASP5, DEFA5, CROCCP2, GCAT, DEFB126, MARCHF8, HTR4,
FAM110D, TUBAL3, FYB1, SEPTIN6, IFT27, FOXO3, ZNF695, ECEL1, RIPK1, ABHD5, THAP7, ZNF362, RPL23AP7, GCG, PSPH, CRABP1, TRIM36, BRCA2, CWH43, GNRH1, IFFO1, ERP44, IFI6, MINPP1, SMPDL3A,
EIF5A2, CHST5, CDC25C, TENT5C, ATG101, IPPK, PCK1, PIAS1, GATA6, TAC1, USP2, ZW10, ALK, CENPQ, UBB, MT1F, HOXD1, MT1G, BTD, GRN, KIF16B, SLC5A12, XK, TAF13, TSPAN13,
ATG4A, TRIM52, WDR45, KCNK12, AKR7A2, MYOM2, SRRD, PLVAP, DDIT3, PPP1R12B, SHCBP1, ETNK1, CYP27B1, HSPBAP1, NSDHL, PI4K2A, TSNAX, REEP4, TIAM2, SLC13A1, ABHD3, HAGH, HS3ST3B1, CHEK2, MYO9A,
SBNO1, HOXC5, TUBD1, NR4A1, OR3A1, DDI2, CCDC33, PSMC3IP, PPP1R14D, AFF2, CRELD2, OR2B6, ABHD6, GPRASP1, UPP1, GPR19, ZRSR2, NEMP1, POLR2J4, AURKAIP1, TRMT2B, SKIL, ZNF682, NAALAD2, SYT1,
HUS1, ISCA1, CIDEA, POP7, THAP10, KRTAP1-3, KLRB1, ENOX1, CCNT1, RABGAP1L, B3GALT5, H2AC8, PIGG, SPINK2, FOLR3, BBS10, TRPC5, ZNF571, KIF18A, SLITRK3, FAM169A, GALR3, GPM6B, WRNIP1, XCR1,
XPO4, CD247, FGF13, SPRYD7, AOC2, SLC9A1, MTM1, BTRC, GALNS, RGS2, USP53, DHFRP3, KCNMB2, RAD51AP1, MSH4

Decreased expression (187):
SERPINA10, PADI1, EPS8L2, MET, TRIP6, EPHA1, CYP2E1, IPO7, HSP90B2P, SLC29A2, SF3B4, LUC7L2, KDM8, LRRC61, ADH7, WSB2, CLNS1A, TYMS, MALT1, PPP1R13L, FCER2, CPN1, HTATIP2, PRB3, PSMA1,
OTOF, RNF146, OSBPL3, NUDT3, NUP62, LTA, FBXL2, SHANK2, EYA2, PRB4, STX11, DPP3, FUZ, F2, CTAGE9, RAB3D, PTPN7, ORC2, PDS5A, MYC, ATXN8OS, MACROH2A2, SLC12A8, GTF2H4, FGF23,
HPX, HABP2, LTBP2, TBC1D2, CUL1, C8B, PLXNB1, BDH1, IL4R, HOXB3, ZIM2, DLX6, PARVB, FHL3, ANXA4, GPR35, C11orf58, POTEKP, OMG, WDR91, PSMC3, SEPTIN11, PYGL, RAB25, EREG,
NNT, NF1, SLC2A10, LINC00472, SET, MDFI, GLI3, SPTBN2, PPP6R2, DLG4, SAV1, UXT, LRFN4, TRAK1, IL36A, PSG5, DESI1, LARP7, TMPRSS11D, DYNC1I2, PGM1, ANP32B, ZBTB7B, CYFIP1, LINC03124,
LRP5, CBLC, ZNF274, NDUFV2, BAAT, SMARCA5, ARHGEF17, MAP3K5, RASA3, IL15RA, SLPI, ANAPC1, PEA15, STEAP3, CUL4A, PAQR4, HTRA2, SPP2, RBMX, ITGB5, CCKAR, CAPN1, E2F5, SPRR3, CD82,
CHRNG, HOXB2, SLC25A15, PIAS3, POGK, PAK4, ACTR1B, MAPK9, DLX5, KCNN4, MGAT4B, PTBP3, SLC41A3, IPO5, TNNT1, ARL4C, WEE1, ADAM28, MCC, NT5E, DAZAP1, NMD3, SPAG8, SSRP1, PSD4,
AHCYL1, WIZ, SRP72, RPL3, CFHR2, UNC93B1, KAT5, CYP2D7, PRB1, TP53, DCTD, FTSJ1, TBC1D1, DTX2, SLC22A7, TET3, RARG, TCF3, RAD23B, MLPH, RPAP1, FOXA2, C8A, AKAP1, CBL,
NQO1, ARAP1, FHL2, AKR1C4, SAA4, ZNF33B, KCNH4, CSNK2A1, RBM7, IL21, PRKDC, PRKRA
